CRCGN015_MCF10A.WT.HP_24H:P24
Homo sapiens, Harmonizome dataset Carcinogenome Chemical Perturbation Carcinogenicity Signatures

dibenzo[a,h]pyrene 11.16 um perturbation at 24 h in MCF10A.WT.HP (Carcinogenome)

Set type: small molecule perturbation
Association: gene-small molecule perturbation associations by differential expression of gene following small molecule perturbation
Measurement: gene expression by L1000 assay

Increased expression (1000):
WFS1 FCHO1 CPSF4 RPL39L RRS1 FGFR4 LOXL1 PTK2B IGFBP3 SMNDC1 C5 CAPN1 HYOU1 MMP2 COMP ARHGEF2 NOTCH1 CADM1 DUSP11 ABCC5 RPAP2 GRTP1 EPN2 SOCS2 GSTM2
E2F2 NFATC4 VEZT GNA15 ITIH4 EML3 EGF TIMP2 AEBP1 TMEM143 ZNF667 CELSR2 NPIPA6 PTPN1 NACAD CPLANE2 KIAA1614 CTBP2 RUSC2 SOX17 LSR GARRE1 ZFPM2 JCAD DRC11
ISYNA1 HTRA1 WDR7 LPAR3 SLC12A9 NOSIP KIF13A PODNL1 CIC SLCO3A1 PLXNB1 OTUB1 DNAJC17 PRKCG CDKN1B CRYBA4 IGFBP5 CSRNP3 RPGRIP1L FBXL7 SPI1 S1PR5 CLEC5A ISOC1 FSCN2
STK38 SLC6A7 TERT EMX2 MYLK BMP4 NPHS1 NMUR1 FAABTP TEX14 FKBP14 PSPN CPSF7 ASRGL1 STIMATE GRB7 GAGE1 SSTR3 CAB39L PRSS16 PRMT7 DUSP8 PPP1R9A KRT3 DAGLA
PCDHA10 TNRC6B BTK BUB1B EMC10 SYNDIG1 ICAM5 PPP1R13B MAPK4 IPO8 PSKH1 SUGCT PRKCE CIAO3 GADD45A FBXL18 MAP7 GAS6 MTMR10 PPP2R5E NEUROG3 KLHL1 NDOR1 ALPK1 SPATA7
PPFIA3 DEPTOR GHR CDIP1 CNTN2 FUT1 MOB3B MMP17 TIMM22 RASAL1 FBXO41 DNMT3A RASA4B PLA2G4B TCEA2 RNASE12 ADM2 STX4 PLCH2 DYRK3 HIPK2 CLDN6 TBC1D8B GFOD1 ZNRF2
C2CD2 PAX8 BLNK SFRP4 LOC102724652 EPS8L1 PALM NFKBIE H2BC21 SLC2A11 PIK3C2B FARP2 NFASC OLFML1 TRPM8 TJAP1 FILIP1L ST6GALNAC5 COQ8B SEC14L4 CCL2 LEFTY1 FOXH1 TMEM223 DRD2
PCDHGA8 SLC4A8 FOXL2 ADAMTS13 RHBDL1 TRIM46 APH1A FAM131A MRLN WDR91 NPY4R2 KIF26B TOP3B NAA40 ADGRB2 DOCK4 PICK1 GRM3 TASL TTLL7 SLC38A12 MAST3 CACNA1B ARL4C KCNA1
PWP2 RTN2 H4C7 HAO2 TJP3 HOXA3 ACSM2A RAB11FIP1 MAMLD1 SERPINA6 PELI1 PLGLB2 CEMP1 CNNM2 SLC6A11 STARD5 ADAP2 IQSEC2 PDE1B CACNA1H RHOBTB2 PNMA8A PIGN ETV3 TDRD12
IFT140 SCAMP5 DGKQ UBXN1 FGF18 GHSR TCF7L1 PIP5K1C VTCN1 CHRNG ZSCAN9 MOGAT3 ST3GAL5 ARHGEF18 RUNDC3A PKD1 AJAP1 DBF4B NFKBIL1 CUEDC1 RAB26 ZNF440 PKD2L1 PTGIS TRIM13
LRIG2 TBL1Y SALL2 ENTREP2 IL17RA CTIF EVX1 PRKCI SORCS3 ZNF136 FGF16 MBTD1 PITX3 ERBB4 SIGLEC9 CEP164 IFT54 HMX1 ELL MUC16 SLC2A4 ROBO3 CRIPTO3 KMT2D CELA2B
PLEKHG3 SMAD3 MAPK8IP1 AMH CTAG2 SCN8A ENTPD5 E4F1 GJA5 SLC26A1 SCGB1D2 MS4A2 PIK3CA RFX1 DCTN1 SLC4A3 GPRASP1 COL11A1 KCNK7 CEP131 NRDE2 DOT1L STON1 THBS2 NTN3
TES RGS19 LOC124906280 GTF2IRD2B S100A5 ADRA2B TACR3 OR10J1 S1PR2 CCDC40 VASP ARID3A GPR68 FOLR3 AMHR2 KCNN3 GALR3 HIC2 ARPIN-AP3S2 PCDHB8 SOX1 HAPLN2 RIMS1 CRYBG3 GLT8D2
SCGB2A1 SGTA ASIC3 ZBTB39 KCNJ5 INTS1 PTPN21 CELSR1 LFNG NR1H2 RAB40C DPEP1 ZNF362 EMILIN2 AIFM2 VN1R1 PTPRD ATP6V1B1 PHKG2 POM121L2 FGF23 FKBP6 MYRF HSPA2 ABCA7
TBC1D10C EDN2 ACKR3 PCDHGC3 MAD1L1 RBFOX2 ASGR1 TMEM8B RNF44 PDCD1 DCAF15 TLN1 MTFR1 MX1 TREX2 WIPI1 MAPKBP1 FTCD KCNQ2 CACNA1C ZBTB3 CISH HYI IPO13 APOBR
BMP3 TRO PLA2G7 INS LGALS4 HSFX2 SLC7A4 ST6GAL1 TRAIP DKK3 CD2AP SNX27 SACK1E PRSS50 MYH14 CNGB1 SAP25 SHH POU3F3 SGSM2 HSF4 TNFSF8 POU2F1 IFFO1 RNF13
LRRC32 CRTAC1 CHRNA6 MFAP5 CDH11 VWA7 MLLT1 ZNF787 PITPNM3 TULP4 LIN28A G6PC2 OVOL3 IL1R1 ST8SIA2 GAB2 C8G DMWD FGD6 LGALS9C PGM5 INSRR ZNF682 AFF3 SEPTIN5
ABL1 CAPN11 BET1L SYN3 PAX7 POLR1D RASA2 HEYL C3AR1 DAPP1 RCBTB2 MAGEF1 IKBKB COPS7B RGPD1 DSTYK PRLH ST8SIA5 ZNF701 AIRE PDE6B CDX1 RAI2 PTPRN FGF22
ACVR2B WT1 SLC25A22 GPC1 PDGFRL BNC2 FAM153A EMX1 FGF8 PRDM12 TARS2 HS6ST1 APBB3 LYZL6 SEMA6B ZNF611 NALF1 SNTA1 ANO2 SIRPA PIK3R5 PDE4A ABCC10 ARHGAP4 CABP2
ALX4 KANK3 PAX1 MIMS2 HS2ST1 TCF21 ZNG1A WWC1 LHB DNM1 IL1B GNAT1 SLC5A2 GNB3 RAPGEF4 CCDC71 PACS1 ZNF219 PTGIR TSKS LINC02210-CRHR1 MED25 ADCYAP1R1 ZNF665 CELF3
RAB3B PCDHGA11 RECQL4 PRRG2 SWAP70 RAB6B PROZ KIAA0930 FZD8 ACVR1B MPPED1 UNC5B KIAA0319L L3MBTL1 EPHA7 SCGB2A2 POLI KCTD17 ABCB8 AANAT VGLL1 PARD6A RLN2 CUL9 PLAU
SLC1A6 UMOD ZNF224 BYSL MMP11 KCTD2 CTSD HIC1 TBX6 THSD4 ENTHD1 CHST4 ABCA2 HABP2 MOGS ATRNL1 AVPR2 SHC3 SUPV3L1 HEG1 NXPH3 IDUA CYP26A1 EPB41L4A ADGRB1
MOCS1 TRHDE CUL7 ANKRD11 NUAK2 COLEC12 CUZD1 ADAMTS7 ORAI2 NGB WNT7A COL16A1 IQGAP1 RPIA REC8 CAMK1D UGT2B15 GBX1 CAMKV PAFAH1B1 PLEKHA8 ZC3H7B POGLUT2 CTSV TAF1
MAPK11 PTP4A3 SCRT1 DCUN1D2 RRBP1 MEGF8 LHX3 KRT32 RHEX SNAP25 SHC2 UPK1A MYO1D ALX3 ILKAP BCL9 ZFR2 ZNF215 GPR75 USB1 CLSTN2 MAPK8IP2 LTC4S MAPK7 ZBTB17
PPARD CEACAM4 GPRC5D HNRNPC PNPLA6 RAD54L SLC2A10 NEUROG2 WNT2B NDST3 SPIN2A PMFBP1 EVC RAPGEF3 MUC3B PPM1E KATNIP POLR1E COL8A2 PTMS PMM2 RAPSN GAGE8 KATNB1 TUT1
ZKSCAN1 E2F4 CYP2C8 ZC3H3 EEF1AKMT4-ECE2 KLHL24 OPN1MW3 GJA8 EML2 ZNF221 PTPRT TRPM2 PCDHGA1 PROP1 COL10A1 RBPJL ZNF287 NPTX1 LZTS3 BCAT2 COLQ NBEAL2 ITIH1 RNF25 GRK1
ZBTB7A POMC LIN37 RASSF7 GHRH GRIN2B PTGER1 DYRK1B DYNC2H1 CELA2A ZNF345 LY6H SETD6 MRTFA SH2D3A CC2D1A SLC22A6 ZNF250 LRRK1 FRMPD1 GJA3 CBARP ZFAND3 KCNA10 CDKL5
CD4 MUC1 FGF21 ARR3 MAG AP4M1 OMP SOX21 TEX13A DOC2A MELK ST3GAL2 TLX2 TPP2 CTRL ARHGEF11 GRM4 GPRIN1 SAMD14 RAPGEF5 AP3B2 SREK1IP1 H3-4 IFT70A CAMSAP2
VENTX AMT PRAMEF12 HPN TIPARP ZNF613 GPATCH2L KCNAB1 UNC45A FST KLK5 CENPO OSBP DUSP21 VRTN ZNF74 SNED1 BAIAP3 SLC16A8 TSNAXIP1 FSHR HSD17B6 CHRNA4 COL5A2 HOXA6
GUCY2F FAM117A DVL3 TUBA3E CTSZ THBS3 NDST1 WNT6 SSBP3 PIK3R2 GJC2 P2RX3 RAB43 CPA1 CACNB3 MOBP PTGS1 DDX49 ASCL2 EPB41L5 UGT1A8 PDE5A ARSF TCEANC2 NR5A1
CDK3 CIBAR1 WDR25 UBE2W OVOL1 TWIST1 ZMAT4 CDK5R2 ACTL8 DNALI1 NRSN2 CYSLTR1 WDR62 HTD2 SYT5 SLC2A6 CPLX3 PAX3 ADAMTS12 TAPT1 GIPR GALR2 DCAF4 SLC34A1 GPR162
ZNF415 TRIM15 ARMCX5-GPRASP2 SZT2 CRX WLS NINL NPFF PPFIA2 PRRC2A FCGR2B EFCC1 FLCN MEIS2 LOC124900193 CYB5R5 KCTD15 LRRC15 KAT6B GRIK4 PPP2R3B APLP1 NOVA2 TLE6 GPR132
ABR ARL2BP RPS6KA6 MED9 AQP8 H2BC17 RCVRN ZNF253 GFOD2 CAPN10 SPATA31A3 HHLA1 BMP10 LY6G6C ZNF778 TERF1 VPS16 MAN2C1 PRDM10 P2RY4 CALD1 TRPM4 ARHGAP28 SEMA3E TPPP
ZNF821 GRIN2A SLC12A4 AIPL1 DOC2B PRKD2 HBQ1 LDAF1 LOC102723996 PDGFRB HAND2 CLCN7 BTG2 ADAMTS2 ARHGDIG SYNGR4 KIF24 FNDC11 LAMP5 C2CD2L SUPT5H WDR46 NRBP1 KCNK10 HPCA
MYCT1 CD200R1 AMN MAGI2 GATA6 ZNF467 MEF2B TNNT1 SLC22A8 MAP2K7 LILRB5 ADORA1 TMEM265 NANOG TULP2 CPA2 CABP1 FETUB AGAP1 TTC39A MAPK8IP3 TRIM62 OBP2A GPR176 RAD51
FPR3 ABHD8 PTTG2 CLCNKB CYP2R1 ETV2 SART1 TMEM40 SLC25A13 ANGPTL8 GPR6 TP73 KCNK12 SAMSN1 ZNF551 SDK2 ATP11A MAP3K10 ZNF771 ZNF93 ST8SIA3 LCN1 UBTD1 GTF2F1 HOXB8
H1-5 SPMAP2 HPX CYP17A1 CALM3 KIAA0040 GPER1 RUNX1T1 CELA3A TUFT1 SULF1 LTBP4 HPGDS SLC30A4 ADAM11 SARM1 H1-1 PDYN ZBTB7B ZIM2 ZNF34 IL12RB1 CHST8 TLN2 FRY
ARHGAP33 ELMO3 CRYBB1 NPVF GHRHR RASL11B GNRH2 SAFB PCDHA9 PAF1 CLPS NDUFAF5 BRDT CDON EFNA4 DOK3 POC1B-GALNT4 LDOC1 RIPK1 BRSK2 PTK7 GPR25 FKBPL POLH AGAP2
GJB5 H1-3 GRPR ZNF471 SGCA CRYBA2 ZFTRAF1 USP27X SLC15A3 CLEC10A SPSB1 PPEF1 C2CD3 TNFRSF11A HRK SCN3B MT-ND5 POU4F3 HOXD1 GAL3ST4 EVI2A SLC6A13 CASD1 KCNJ4 IAPP
H2AB2 ARFGEF1 NPAP1 NTNG2 GMEB2 IFT74 PTGDR2 FRMD1 PPFIBP1 BRF1 ACVRL1 BAZ2A PLEKHA6 SIGLEC6 CDX4 ATP8B1 SMIM40 PANX1 OBSCN OMD ZNF549 TEC ARAP1 RANBP3 HBZ

Decreased expression (424):
CBR3, SLC5A6, SCYL3, PLK1, TM9SF3, HSPA8, UQCR10, TIMM9, TARBP1, RGS2, CRTAP, PPIC, CD81, PPP2R3C, UFM1, PCBD1, FABP5, OXA1L, TCTA, OXCT1, BASP1, LDHD, REXO2, ITGAE, UBE3C,
PGM1, ASCC3, MRPS2, DYNLL1, FASTKD3, DCK, NIPSNAP1, NT5DC2, ACP6, ODAM, MSMO1, YTHDF2, YME1L1, GALE, MRPS16, RTRAF, COQ3, ISCU, ETFB, CASC3, SMYD2, ANXA7, CHPT1, IARS2, FASTKD5,
PSMG1, RPA3, PCDHB16, EPS8, NNT, TMCO1, CCNA2, RPN2, CD58, DHRS7, HDAC2, COASY, TMSB4X, NFIL3, ERP29, NLRP2B, BTN3A2, EZH2, C1QBP, GTF2E2, MAGED1, RAN, DET1, TMED3, CCNB2,
GOLPH3, HACD1, MYC, COA3, ALDH9A1, CHIC2, CLTC, CNIH1, HINT1, CXCL13, BACE2, DENR, PLAC8, DYNLT3, DCTD, CIB1, NDUFB1, PEX12, ANO10, ARMCX6, FBXO7, TENT5A, TM9SF2, PRKCH, COPB1,
KAT7, HMGN1, ECD, MOCS2, POMP, LOC128966597, CCT5, RBM14-RBM4, RPP38, STMN1, GIN1, TRMT5, JTB, FZD7, NCOA4, EXOSC8, F8A2, INTS12, RAB5IF, RNASE7, ANXA3, SKP1, MCUR1, CMC2, SNX3,
S100A2, PFKP, DKK1, LAPTM4B, BMAL2, TSPAN3, CCT4, CTSW, NEK7, ARFIP2, CDK7, B4GAT1, RHOA, TBCA, MRPL12, RNPS1, BLVRA, CMPK1, TMBIM6, NUP54, ZNF274, ACTR6, CDC123, PCMT1, CDCA3,
GGNBP2, ATP5PF, ATRAID, RACGAP1, AGA, RETREG3, JPT1, PDCD6, DYNLRB1, CHI3L2, IL13RA2, SLC41A3, HAUS4, DIABLO, GNAI1, SERPINB3, CLPB, PDCD6IP, SDHB, COX10, IL2RB, ADH5, TRIM16, DERA, PIGP,
EIF1B, ZNHIT3, CCDC59, KRT14, EIF3D, TBC1D4, SERPINB1, ALG5, SLC25A3, DEPDC1, PRMT5, ABCE1, MSRB1, TSPAN13, TFB1M, APOO, ASAH1, PEBP1, KRT10, RSU1, DCPS, TRAPPC3, SNX6, UBB, MTPAP,
DROSHA, SLC35F2, BCAS3, RCN1, MIA, POLR3D, DNAJA3, MCM3, PRKAA1, STXBP1, ARHGAP10, POLR2G, SEC13, TTK, VTA1, PHYH, POP5, TSPAN6, NCKAP1, NGRN, IBTK, KDM1A, RDH11, TARS1, PTER,
PSMD8, S100B, LTF, CREG1, RPS15A, CLIP4, AFG3L2, S100A7, WSB2, ATOX1, LYPLA1, PRPF18, ABITRAM, ATP6V0E2, ALDOC, PSMA4, BST2, SDR39U1, CSTF3, CARMIL1, SCRN1, UQCRC2, THTPA, CAPN7, MAPK13,
HLA-A, PLP2, NUCB2, TMEM258, NPR2, INPP1, SPCS1, YAF2, WDR1, CD164, IL2RG, DHX29, RAB13, CDK4, LYRM2, LY6D, SELENOF, DEK, BRIX1, PSME1, OGFRL1, TUBB4B, PRKAG1, CHCHD2, MRPS33,
TXN2, BECN1, OXSM, SNX24, APPL2, CETN2, TMED10, LYSET, CH25H, MORF4L1, ATP5F1C, PPP1R8, SDHC, PCCB, CDIPT, PACSIN2, ZNF593, UQCC1, UAP1, FPGS, USP8, NDUFA3, MORF4L2, HMGN2, MICU2,
UBE2S, NCK2, SELL, ATP6V0E1, SYPL1, FBXL4, GCLM, PAIP1, NIT2, STAMBP, LSM3, USP14, CPNE3, SLC30A9, RNF103-CHMP3, CHST11, COMMD3-BMI1, ATP6V0C, ALG6, CTSL, MAD2L1, DDX46, GLB1, GLOD4, NMI,
VAPA, CDK2AP1, CD59, ZNF185, LAMC1, UBE2E1, SYNGAP1, FOSL1, ARL6IP5, ENO2, INPP4B, PSMA3, KIF20A, LOC128031832, PUF60, KLF10, CDKN3, ORMDL2, CD99, GDI2, SIRPG, BAG2, ANAPC15, TPX2, AURKA,
TUBG1, GTF3A, RPL36AL, FKBP3, STATH, IDH3A, STAM, UBE2NL, KRT17, ATP6AP1, VPS28, TIMP4, BZW1, ARL6IP1, STAT3, HDAC1, MGST2, SH3D19, IDI1, GRSF1, MRPS30, ARPC1A, CCNC, SF3A1, IMPA1,
GPN1, COX6A1, OXSR1, MCTS1, PGRMC1, RPS26, KIFBP, TMEM222, KARS1, BCL7B, ADI1, EMC6, HSP90AA1, MRPL17, PRDX4, PZP, SLC35B1, RPL36, TXNDC5, MARCHF7, METTL18, EIF4E, GNG10, TCFL5, SLC22A4,
SEMA4D, CD2, SAR1B, PHB2, TMX1, ZDHHC24, SNUPN, CENPX, SACS, ARHGAP12, TOP2A, HMGCL, ATP5MJ, GOLT1B, XPOT, ARPC3, NEDD8, DUS1L, PEF1, SPRR2B, SEC24A, BDH1, RBM23, SNRPE
